Gene list: AE-28-LX10_0.01uM
Species: Homo sapiens
Database: Harmonizome dataset NIBR DRUG-seq U2OS MoA Box Gene Expression Profiles
Description: Dose=0.01uM, n-Hexadecylphosphonocholine, Angiogenesis Inhibitors, proliferation inhibitor targeting PCYT1A (Novartis, 3600)
Link: https://pubchem.ncbi.nlm.nih.gov/compound/3600
Set type: drug perturbation
Association: gene-drug perturbation associations by differential expression of gene following drug perturbation
Measurement: gene expression by RNA-seq

Increased expression (27):
- RPS9 (ribosomal protein S9)
- DHPS (deoxyhypusine synthase)
- RPLP2 (ribosomal protein lateral stalk subunit P2)
- SNRPD2 (small nuclear ribonucleoprotein D2 polypeptide)
- FKBP1A (FKBP prolyl isomerase 1A)
- LSM7 (LSM7 homolog, U6 small nuclear RNA and mRNA degradation associated)
- RPL10A (ribosomal protein L10a)
- COX8A (cytochrome c oxidase subunit 8A)
- SF3B6 (splicing factor 3b subunit 6)
- FAU (FAU ubiquitin like and ribosomal protein S30 fusion)
- LGALS1 (galectin 1)
- RPL35A (ribosomal protein L35a)
- POLR2L (RNA polymerase II, I and III subunit L)
- POLR2I (RNA polymerase II subunit I)
- RPS11 (ribosomal protein S11)
- CENPM (centromere protein M)
- RPS18 (ribosomal protein S18)
- RPL18A (ribosomal protein L18a)
- MT1E (metallothionein 1E)
- C6orf58 (chromosome 6 open reading frame 58)
- SELENOW (selenoprotein W)
- RPS19 (ribosomal protein S19)
- IFITM3 (interferon induced transmembrane protein 3)
- RPL31 (ribosomal protein L31)
- ZNF90 (zinc finger protein 90)
- RPLP1 (ribosomal protein lateral stalk subunit P1)
- RPL5 (ribosomal protein L5)

Decreased expression (2):
- IDH1 (isocitrate dehydrogenase (NADP(+)) 1)
- EFTUD2 (elongation factor Tu GTP binding domain containing 2)
